Gene list: Bosutinib
Species: Homo sapiens
Database: Enrichr library LINCS L1000 Chem Pert Consensus Sigs
Set type: genes differentially expressed after treatment with a drug or compound
Resource: https://maayanlab.cloud/sigcom-lincs/#/Download

Up-regulated or higher (232):
DDIT3, PITX1, SCD, ASAH1, RSL24D1, RIOX2, UPP1, MAGEA3, SLC7A5, IGFBP6, AKR1C1, TMBIM1, FN1, INHBE, GAS6, TNNC1, HERPUD1, ARG2, LDB3, IDH1, TBL1X, PXDC1, CLIC4, LTBP1, INSIG1,
SLC3A2, CRK, S100A4, UGP2, EBP, NQO1, VEGFA, TACC2, CLEC7A, SLC1A5, HMOX1, ITGAE, NSDHL, PLAAT3, SPP1, ATF3, CYB5A, FASN, ACAT2, PCK2, DES, MID1IP1, LDLR, SORBS3, TNS1,
CYP51A1, IFRD1, EIF2S2, ANXA9, IDI1, ALDH2, DDIT4, ASNS, SREBF2, ACOT9, MT1F, PLN, SLC7A1, PLAC8, NEBL, RRAS2, SAMSN1, CHAC1, SIAH2, TRIB3, CXCL12, NAT1, PSAT1, GRB10, ANXA7,
ACTA1, FGL2, ATF4, S100P, MME, RPP38, DDAH2, PAH, PMAIP1, CTH, RRAS, PTPRO, CDC20, SH3TC1, DUSP3, PHYH, TRIM16, DMAC2L, ACSL1, TAGLN, FLRT3, SYBU, THBS1, MARCO, AZGP1,
S100A8, NXN, CFD, CSTA, SLC19A2, S100A14, CRIP2, ERG28, NVL, PYCARD, FDFT1, MFAP5, PYCR1, TPM4, SLC31A1, EIF4EBP1, ARHGAP29, SRD5A1, GOT1, SLC2A6, AIMP2, STC2, TSC22D3, FOLR1, NUPR1,
PSPH, SLC38A2, HMGCS1, MFAP4, LPIN1, THY1, C7, PTGIS, GDF15, LRRC8D, CAPG, ANG, STS, MINDY3, TNFRSF11B, BLVRB, L1CAM, CHRDL1, ELOVL6, PHGDH, PGD, PRSS8, PRUNE2, SGCE, RFTN1,
SLC7A11, GPX2, FHL1, OLFML3, CCNB1IP1, CNIH4, CYBB, CEBPB, ANXA3, TPD52L1, SHMT2, VAT1, ATF5, MSMO1, FXYD1, MB, SC5D, CAVIN3, ARMCX1, XBP1, ACSL3, CEBPG, CDC42EP3, FDPS, EIF5,
INHBA, DBI, HAX1, LSS, ADH1B, SLC7A7, FCGR2B, DHCR24, CAP2, LARP6, CRYAB, CEACAM5, AVPI1, SLC38A1, AHNAK2, SCNN1A, FADS2, DHCR7, CXCL9, MTHFD2, ANK2, EPHX1, PIR, THBS2, OPTN,
RDH11, ARPP19, TCEA1, COBLL1, CBS, PRELP, TMPRSS3, DYNLT3, HACD1, VSIG4, FADS1, SQLE, PDCD10, GLS2, NNMT, AOPEP, MGLL, HSD17B7, DSE, DPYSL2, ZBED2, AKR1C2, PDLIM2, PPP1R3C, DCN,
G0S2, VPS26C, HMGCR, ASS1, CYTIP, XPOT, ME1

Down-regulated or lower (246):
A2M ABCA1 ACADVL ACSL5 ADAM12 ADAM28 ADGRA3 AIM2 AKAP12 AKR7A2 ALDH1A3 ALDH5A1 AMDHD2 AMPD3 ANGPTL4 ANO1 APOL1 AQP3 ARB2A ASRGL1 BBX BHLHE41 BTBD3 C1QTNF3 CADM1
CANT1 CARD8 CASP10 CCL5 CDC45 CDK5RAP3 CEMIP2 CFI CHD7 CHI3L1 CHMP2A CHST11 CIRBP CKLF CLCN3 CLEC2B COL15A1 COL18A1 COL3A1 COL4A1 COL6A2 COL7A1 CP CSAD CSGALNACT1
CST7 CXCL1 CXCL5 CXCL6 CXCL8 CYBA DHFR DHRS11 DHX40 DIO2 DIRAS3 DLK1 DLX2 DNM1 DPY19L1 DRC9 DROSHA DSP DUSP6 EDN3 EGR1 EGR3 EIF4G3 ELP1 ENC1
ETV5 FAM3C FAM8A1 FASTKD5 FKBP11 FMO1 FNDC3B FOSB FOXO4 FUCA1 GAD1 GALNT11 GJA1 GLG1 GNA11 GNLY GOLGA8A GOLGA8H GOLM1 GSN GZMA HDAC1 HELLS HERC5 HEY1
HIBCH HMG20B HOMER1 IER2 IER3 IFI27 IL13RA2 IL2RB IMPDH2 ITGA6 ITGAV ITM2C JUNB KANK2 KIF14 KLHDC10 KRT17 KRT23 KTN1 LAMA4 LAMC2 LAPTM4B LEF1 LIF LIG1
LIMS1 LPCAT1 LTBP3 LUC7L3 LYST MACF1 MAN2A1 MAP4K4 MARCKSL1 MDK MED13 MLC1 MLEC MMP7 MMP9 MPHOSPH9 MPPED2 MSX1 MTR MYBL1 MYC MYCBP MYO10 NCALD NDP
NDRG1 NELFCD NFAT5 NID1 NKG7 NKX2-2 NMB NRCAM PARP8 PAX6 PBXIP1 PCMTD2 PEG3 PHIP PI3 PILRB PLAUR PLCB3 PLXDC1 PNISR PNMA8A POLG2 PRAME PRF1 PRKCA
PRKCSH PRKDC PTCH1 PWWP3A RBM38 REG3A RFC5 RPA1 RPIA RPL36 RPS6KA5 RRM2 RSRP1 RUNX3 S100A7 SACS SAT1 SATB2 SCGB1D2 SCUBE2 SELENOP SERPINB4 SERPINI1 SLC23A2 SLC26A2
SLC6A8 SLF2 SNRNP70 SOX17 SOX4 SOX9 SPARC SPARCL1 SPOCK1 SPON1 SPRR1B SRC SRGN SRRT SST TCF4 TENT5A TFPI2 TGFA TGFB1 TIAM1 TKTL1 TM9SF3 TMEM259 TNC
TNFSF10 TNIK TOP1 TRAP1 TRIB2 TRIM52 TRRAP TTC3 TTI1 UNG VAMP1 VCAM1 VGLL4 WNT5A WT1 WWTR1 YES1 ZNF266 ZNF331 ZNF432 ZNF83
